Organism: Mus musculus
Source: Enrichr library HDSigDB Mouse 2021
Set type: gene signatures collected for Huntington's disease research
Resource: https://www.hdinhd.org/

Genes (375):
Cnot10, Sgk3, Snx9, Prkab2, Palld, Cdc20, Ccar2, Rbm38, Rbm24, Lifr, Iars2, Pi4k2a, Tbc1d14, Frmd6, Slc18a2, Fryl, Sin3a, Pgrmc2, Hectd4, Trpm3, Elmod2, Osbpl10, Camk2d, Wdr35, Lyn,
Slc25a16, Trappc8, Aasdhppt, Abcb7, Tamalin, Mapk8ip3, Hspa12b, Rchy1, Aldh3a2, Cops5, Ilk, Ammecr1, Ascc1, Rps16, Itga3, Niban2, Sergef, Ttc38, Psmb2, Lrrc4b, Ndufaf4, Sec23b, Dmxl1, Nup88, Asf1b,
Septin5, Ppp1r8, Bloc1s1, Psmg1, Slc46a1, Zgpat, Amt, Gtf3c1, Dgat2, Atp6ap2, Hnrnpa0, Tmed8, Dhrs4, Kcnma1, Map3k20, Nup133, Rbm26, Scyl2, Gmeb2, Zc3h15, Hdhd5, Stim2, Arhgef10l, Prpsap2, Hspbp1,
Uba2, Snx18, Ankfy1, Tbcc, Suclg1, Abcg2, Med29, Vps53, Phka1, Fam120c, Gna12, Tekt3, Dis3, Slc25a13, Ccnk, Arl6, Tmem259, Umps, Rcbtb1, Khk, Trmt112, Crat, Prps1, Nbea, Sh3bgrl2,
Uqcc1, Usp12, Csnk1g3, Cp, Nyap1, Mrpl21, Hsp90aa1, Prpf31, Dkc1, Idh3b, Usp19, Gdap2, Wrap73, Ctsd, Brinp2, Scyl1, Snx33, Decr1, Moxd1, Thoc2l, Atpaf1, Dgke, Mtm1, Dock1, Ppid,
Arhgap35, Slc25a12, Nucleolin, Rab32, Chst1, Gtf3c3, Farsa, Eml3, Birc6, Washc5, Pard6g, Rnaseh2b, Naalad2, Serping1, Card9, Yars2, Il1rapl2, Hivep1, C3, St8sia3, Scaf8, Kdsr, Usp7, Msh2, Maob,
Hsd17b13, Sae1, Dazap2, Hace1, Zfand2a, Lrrc47, Tmf1, Lamp2, Dars2, Ptbp1, Sik3, Card19, Cfap69, Nup160, Cyb5r1, Farsb, Tpk1, Aldob, Vps8, Sdr39u1, Mapk4, Nipal1, Mecr, Tmem67, Eci3,
Fuca2, Casp3, Hipk3, Ocrl, Mindy3, Elavl1, Nrip3, Cad, Vps35, Sephs1, Folh1, Krt81, Eri3, Rnf121, Mrps16, Kctd7, Gmps, Ctps2, Mrpl20, Mipep, Rimbp2, Tanc1, Ppp1r18, Hsd17b11, Clcn7,
Mad2l1bp, Ptprc, Ssna1, Sphk1, Scly, Nos3, Dram1, Mcf2l, Fbxl19, Gucy1b1, Spag6l, Zfpm2, Rtca, Plekha3, Klf13, Blmh, Sf3b1, Upf1, Prdx1, Kcnb2, Cmtr1, Mdga2, Smchd1, Myh7, Nufip1,
Rbmxl2, Wwp2, Rnpc3, Fetub, Sympk, Neu1, Hspa12a, Ing1, Cul2, Inpp5e, Mb21d2, Thnsl1, Grik2, Ccdc120, Smg6, Rnft1, Odr4, Ttc32, Dcn, Pcbp2, Map4k3, Mapk6, Cdadc1, Cycs, Brap,
Txndc15, Inpp4a, Aar2, Bche, Pik3ca, Plpp2, Prmt1, Vdac3, Angel2, Inpp4b, Slc4a2, Epb41, Sec24c, Reln, Stx18, Lrrc59, Matr3, Naxe, Ahctf1, Clcn2, Avl9, Plcl2, Kidins220, Slc25a5, Hapln2,
Smarcal1, Nfatc2, Glrx, Elf2, Foxp4, Acap2, Tapt1, Tsc1, B3galt5, Zfr2, Cfap97d1, Ube2j1, Pop1, Ebf4, Me1, Ift46, Abcf3, Trim32, Rpl24, Notch1, Bcas3, Sec24a, Hk1, Msrb3, Dhx36,
Stk32b, Abcg1, Qsox1, Parp2, Rftn1, Eefsec, Mettl14, Tril, Krt83, Slc40a1, Dynlrb2, Galnt12, Nipa2, Jun, Haus5, Ube2h, Ube2e3, Acly, Tor1a, Bex6, Osbpl11, Mtf1, Abcf2, Fkbp15, Asah1,
Mars2, Vipas39, Dlat, Cog6, Vwa7, Crtc2, Sgcd, Lrig1, Emc1, Ctnnbl1, Cab39l, Dld, Zw10, Pds5b, Traf3, Dock5, Kif6, Cert1, Mief2, Vps29, Pomgnt1, Gstm7, Xpot, Ipo4, Ebf1,
Tardbp, Nup210, Ddx18, Aldh18a1, Trappc11, Nudt21, Lrrk2, Arhgef25, Gcn1, Znfx1, Itgav, Olr1, Rdh14, Cul9, Smyd3, Fip1l1, Ybx3, Dgcr8, Fbxw4, Pgrmc1, Ttpa, Gpr155, Tnfrsf21, Barhl2, Slc25a25

Gene set: Up-regulated Soluble Proteins In Cerebellum Of 12 Wk R6/2 Mice PXD004973
